Gene set: CPC008 MCF7 6H-vu0418946-2-10.0
Species: Homo sapiens
Database: Enrichr library LINCS L1000 Chem Pert
Set type: genes differentially expressed after treatment with a drug or compound
Resource: https://clue.io/

Up-regulated or higher (78):
- AASS (aminoadipate-semialdehyde synthase)
- ABCA4 (ATP binding cassette subfamily A member 4)
- ADAMTS8 (ADAM metallopeptidase with thrombospondin type 1 motif 8)
- ADCY2 (adenylate cyclase 2)
- ADH5 (alcohol dehydrogenase 5 (class III), chi polypeptide)
- AP3S2 (adaptor related protein complex 3 subunit sigma 2)
- APC2 (APC regulator of Wnt signaling pathway 2)
- ARHGAP35 (Rho GTPase activating protein 35)
- ARID1A (AT-rich interaction domain 1A)
- ASRGL1 (asparaginase and isoaspartyl peptidase 1)
- ATAD2 (ATPase family AAA domain containing 2)
- ATOSB (atos homolog B)
- ATP2B1 (ATPase plasma membrane Ca2+ transporting 1)
- ATP6V1E1 (ATPase H+ transporting V1 subunit E1)
- BEX4 (brain expressed X-linked 4)
- BIRC2 (baculoviral IAP repeat containing 2)
- BTD (biotinidase)
- C11orf71 (chromosome 11 open reading frame 71)
- C5 (complement C5)
- CALU (calumenin)
- CARMIL1 (capping protein regulator and myosin 1 linker 1)
- CBLL1 (Cbl proto-oncogene like 1)
- CCDC198 (coiled-coil domain containing 198)
- CCL25 (C-C motif chemokine ligand 25)
- CD44 (CD44 molecule (IN blood group))
- CDC14A (cell division cycle 14A)
- CDKN2D (cyclin dependent kinase inhibitor 2D)
- CEP76 (centrosomal protein 76)
- CIZ1 (CDKN1A interacting zinc finger protein 1)
- COCH (cochlin)
- CPD (carboxypeptidase D)
- CYP2W1 (cytochrome P450 family 2 subfamily W member 1)
- DCK (deoxycytidine kinase)
- DDB2 (damage specific DNA binding protein 2)
- DNAJC6 (DnaJ heat shock protein family (Hsp40) member C6)
- DPYSL4 (dihydropyrimidinase like 4)
- DR1 (down-regulator of transcription 1)
- EDEM2 (ER degradation enhancing alpha-mannosidase like protein 2)
- EIF3M (eukaryotic translation initiation factor 3 subunit M)
- EPS8L2 (EPS8 signaling adaptor L2)
- ERAL1 (Era like 12S mitochondrial rRNA chaperone 1)
- FAIM (Fas apoptotic inhibitory molecule)
- FBXL12 (F-box and leucine rich repeat protein 12)
- FLJ42627 (uncharacterized LOC645644)
- GADD45B (growth arrest and DNA damage inducible beta)
- GAPDH (glyceraldehyde-3-phosphate dehydrogenase)
- GHR (growth hormone receptor)
- GRN (granulin precursor)
- GTF2H3 (general transcription factor IIH subunit 3)
- HNRNPA3 (heterogeneous nuclear ribonucleoprotein A3)
- ISYNA1 (inositol-3-phosphate synthase 1)
- JMJD7 (jumonji domain containing 7)
- KAT8 (lysine acetyltransferase 8)
- KIR2DS5 (killer cell immunoglobulin like receptor, two Ig domains and short cytoplasmic tail 5)
- LRFN4 (leucine rich repeat and fibronectin type III domain containing 4)
- MAP2K2 (mitogen-activated protein kinase kinase 2)
- NCR3 (natural cytotoxicity triggering receptor 3)
- NKAPD1 (NKAP domain containing 1)
- NOX4 (NADPH oxidase 4)
- PLCE1 (phospholipase C epsilon 1)
- PLXDC1 (plexin domain containing 1)
- PLXNA1 (plexin A1)
- PRCP (prolylcarboxypeptidase)
- PTGDR (prostaglandin D2 receptor)
- QTGAL (queuosine-tRNA galactosyltransferase)
- SHTN1 (shootin 1)
- SIKE1 (suppressor of IKBKE 1)
- SLC22A1 (solute carrier family 22 member 1)
- SNCA (synuclein alpha)
- SSTR3 (somatostatin receptor 3)
- STAT3 (signal transducer and activator of transcription 3)
- TCP11L1 (t-complex 11 like 1)
- TERF2IP (TERF2 interacting protein)
- TLCD3A (TLC domain containing 3A)
- TRIM13 (tripartite motif containing 13)
- ZNF821 (zinc finger protein 821)
- ZNF83 (zinc finger protein 83)
- ZWINT (ZW10 interacting kinetochore protein)

Down-regulated or lower (40):
- AAGAB (alpha and gamma adaptin binding protein)
- ADCY2 (adenylate cyclase 2)
- ARHGAP15 (Rho GTPase activating protein 15)
- ARMH3 (armadillo like helical domain containing 3)
- ASGR1 (asialoglycoprotein receptor 1)
- ATP2A3 (ATPase sarcoplasmic/endoplasmic reticulum Ca2+ transporting 3)
- B3GNT1
- C6orf62 (chromosome 6 open reading frame 62)
- CCHCR1 (coiled-coil alpha-helical rod protein 1)
- CCNC (cyclin C)
- CEP85 (centrosomal protein 85)
- COG7 (component of oligomeric golgi complex 7)
- EFHD1 (EF-hand domain family member D1)
- EGFR (epidermal growth factor receptor)
- EID1 (EP300 interacting inhibitor of differentiation 1)
- EXOSC2 (exosome component 2)
- FASTKD5 (FASTK mitochondrial RNA regulator 5)
- FGFR2 (fibroblast growth factor receptor 2)
- GJA5 (gap junction protein alpha 5)
- GPATCH3 (G-patch domain containing 3)
- GPRASP3 (G protein-coupled receptor associated sorting protein family member 3)
- HESX1 (HESX homeobox 1)
- HNRNPH2 (heterogeneous nuclear ribonucleoprotein H2)
- HROB (homologous recombination factor with OB-fold)
- HTR5A (5-hydroxytryptamine receptor 5A)
- ITGB5 (integrin subunit beta 5)
- KCNK5 (potassium two pore domain channel subfamily K member 5)
- LILRA5 (leukocyte immunoglobulin like receptor A5)
- LMX1B (LIM homeobox transcription factor 1 beta)
- LPAL2 (lipoprotein(a) like 2 (pseudogene))
- MYO1F (myosin IF)
- P4HA2 (prolyl 4-hydroxylase subunit alpha 2)
- PLCB3 (phospholipase C beta 3)
- RPN1 (ribophorin I)
- SNTB2 (syntrophin beta 2)
- SOX11 (SRY-box transcription factor 11)
- ST7 (suppression of tumorigenicity 7)
- WNT7A (Wnt family member 7A)
- WSB2 (WD repeat and SOCS box containing 2)
- ZNF329 (zinc finger protein 329)
